# Carbidopa (monohydrate)_NCI-H2347

Organism: Homo sapiens
Source: Harmonizome dataset Tahoe Therapeutics Tahoe 100M Perturbation Atlas
Set type: drug perturbation
Association: gene-drug perturbation associations by differential expression of gene following drug perturbation
Measurement: gene expression by RNA-seq

Carbidopa (monohydrate) perturbation in NCI-H2347 cell line (Tahoe Therapeutics)

Increased expression (100):
- TSC22D2 (TSC22 domain family member 2)
- ERO1A (endoplasmic reticulum oxidoreductase 1 alpha)
- NDRG1 (N-myc downstream regulated 1)
- FNDC3B (fibronectin type III domain containing 3B)
- GRB10 (growth factor receptor bound protein 10)
- UBA6 (ubiquitin like modifier activating enzyme 6)
- RNF145 (ring finger protein 145)
- ELL2 (elongation factor for RNA polymerase II 2)
- RBPJ (recombination signal binding protein for immunoglobulin kappa J region)
- FAM13A (family with sequence similarity 13 member A)
- MAP4K5 (mitogen-activated protein kinase kinase kinase kinase 5)
- FAM3C (FAM3 metabolism regulating signaling molecule C)
- CCNL1 (cyclin L1)
- KMT2E (lysine methyltransferase 2E (inactive))
- TFG (trafficking from ER to golgi regulator)
- NPEPPS (aminopeptidase puromycin sensitive)
- TRIO (trio Rho guanine nucleotide exchange factor)
- STRN3 (striatin 3)
- FXR1 (FMR1 autosomal homolog 1)
- MXD1 (MAX dimerization protein 1)
- HIF1A (hypoxia inducible factor 1 subunit alpha)
- USP3 (ubiquitin specific peptidase 3)
- CDK17 (cyclin dependent kinase 17)
- COPA (coat protein complex I subunit alpha)
- DYRK1A (dual specificity tyrosine phosphorylation regulated kinase 1A)
- NUP58 (nucleoporin 58)
- ZNF292 (zinc finger protein 292)
- SLC2A3 (solute carrier family 2 member 3)
- GPRC5A (G protein-coupled receptor class C group 5 member A)
- MBOAT2 (membrane bound glycerophospholipid O-acyltransferase 2)
- CDC73 (cell division cycle 73)
- PRRC1 (proline rich coiled-coil 1)
- PTK2 (protein tyrosine kinase 2)
- PARP8 (poly(ADP-ribose) polymerase family member 8)
- RYBP (RING1 and YY1 binding protein)
- NRIP1 (nuclear receptor interacting protein 1)
- ADAM9 (ADAM metallopeptidase domain 9)
- MIER1 (MIER1 transcriptional regulator)
- DHX9 (DExH-box helicase 9)
- DHX15 (DEAH-box helicase 15)
- PLOD2 (procollagen-lysine,2-oxoglutarate 5-dioxygenase 2)
- MARCHF6 (membrane associated ring-CH-type finger 6)
- CLIP4 (CAP-Gly domain containing linker protein family member 4)
- SREK1 (splicing regulatory glutamic acid and lysine rich protein 1)
- CPNE8 (copine 8)
- FOSL1 (FOS like 1, AP-1 transcription factor subunit)
- NAMPT (nicotinamide phosphoribosyltransferase)
- ARHGAP29 (Rho GTPase activating protein 29)
- GNA13 (G protein subunit alpha 13)
- UGCG (UDP-glucose ceramide glucosyltransferase)
- PTPN12 (protein tyrosine phosphatase non-receptor type 12)
- ANXA5 (annexin A5)
- FAM162A (family with sequence similarity 162 member A)
- FUT8 (fucosyltransferase 8)
- TMEM165 (transmembrane protein 165)
- KLF7 (KLF transcription factor 7)
- IGFBP3 (insulin like growth factor binding protein 3)
- TRAM1 (translocation associated membrane protein 1)
- GARS1 (glycyl-tRNA synthetase 1)
- ITCH (itchy E3 ubiquitin protein ligase)
- SLC5A3 (solute carrier family 5 member 3)
- KDM6A (lysine demethylase 6A)
- ATP13A3 (ATPase 13A3)
- B4GALT5 (beta-1,4-galactosyltransferase 5)
- WAC (WW domain containing adaptor with coiled-coil)
- RICTOR (RPTOR independent companion of MTOR complex 2)
- KMT2C (lysine methyltransferase 2C)
- CNOT6L (CCR4-NOT transcription complex subunit 6 like)
- MAP4K4 (mitogen-activated protein kinase kinase kinase kinase 4)
- TOP1 (DNA topoisomerase I)
- PSMD14 (proteasome 26S subunit, non-ATPase 14)
- TRA2B (transformer 2 beta homolog)
- WDFY2 (WD repeat and FYVE domain containing 2)
- SMURF2 (SMAD specific E3 ubiquitin protein ligase 2)
- MRPS6 (mitochondrial ribosomal protein S6)
- QKI (QKI, KH domain containing RNA binding)
- MYO1B (myosin IB)
- MTMR3 (myotubularin related protein 3)
- SEC23A (SEC23 homolog A, COPII component)
- PDPK1 (3-phosphoinositide dependent protein kinase 1)
- PPP4R1 (protein phosphatase 4 regulatory subunit 1)
- ZNF207 (zinc finger protein 207)
- CNOT2 (CCR4-NOT transcription complex subunit 2)
- ECT2 (epithelial cell transforming 2)
- MCTP2 (multiple C2 and transmembrane domain containing 2)
- PDE8A (phosphodiesterase 8A)
- ATP11B (ATPase phospholipid transporting 11B (putative))
- RCOR1 (REST corepressor 1)
- OSBPL3 (oxysterol binding protein like 3)
- TANC2 (tetratricopeptide repeat, ankyrin repeat and coiled-coil containing 2)
- HP1BP3 (heterochromatin protein 1 binding protein 3)
- FERMT2 (FERM domain containing kindlin 2)
- CAPZA2 (capping actin protein of muscle Z-line subunit alpha 2)
- SSBP2 (single stranded DNA binding protein 2)
- KCTD9 (potassium channel tetramerization domain containing 9)
- NPTN (neuroplastin)
- NKTR (natural killer cell triggering receptor)
- STARD4 (StAR related lipid transfer domain containing 4)
- RNASE3 (ribonuclease A family member 3)
- RAB3GAP1 (RAB3 GTPase activating protein catalytic subunit 1)

Decreased expression (100):
- FTL (ferritin light chain)
- TMSB10 (thymosin beta 10)
- ACTG1 (actin gamma 1)
- GAPDH (glyceraldehyde-3-phosphate dehydrogenase)
- PTMA (prothymosin alpha)
- HSPA5 (heat shock protein family A (Hsp70) member 5)
- HSP90AA1 (heat shock protein 90 alpha family class A member 1)
- TPT1 (tumor protein, translationally-controlled 1)
- RPLP1 (ribosomal protein lateral stalk subunit P1)
- UBC (ubiquitin C)
- POTEF (POTE ankyrin domain family member F)
- S100A6 (S100 calcium binding protein A6)
- LAMB3 (laminin subunit beta 3)
- SQSTM1 (sequestosome 1)
- RACK1 (receptor for activated C kinase 1)
- RPL23 (ribosomal protein L23)
- NPM1 (nucleophosmin 1)
- ENO1 (enolase 1)
- EIF1 (eukaryotic translation initiation factor 1)
- KRT7 (keratin 7)
- RPS3 (ribosomal protein S3)
- RPLP2 (ribosomal protein lateral stalk subunit P2)
- LAMC2 (laminin subunit gamma 2)
- RPL34 (ribosomal protein L34)
- RPL35A (ribosomal protein L35a)
- HSP90AB1 (heat shock protein 90 alpha family class B member 1)
- RPS19 (ribosomal protein S19)
- RPS8 (ribosomal protein S8)
- RPL12 (ribosomal protein L12)
- RPS23 (ribosomal protein S23)
- RPL8 (ribosomal protein L8)
- CALR (calreticulin)
- RPS29 (ribosomal protein S29)
- CALM2 (calmodulin 2)
- RPLP0 (ribosomal protein lateral stalk subunit P0)
- ALCAM (activated leukocyte cell adhesion molecule)
- TMSB4X (thymosin beta 4 X-linked)
- YWHAZ (tyrosine 3-monooxygenase/tryptophan 5-monooxygenase activation protein zeta)
- RPL37 (ribosomal protein L37)
- S100A10 (S100 calcium binding protein A10)
- FN1 (fibronectin 1)
- RPS27A (ribosomal protein S27a)
- ISG15 (ISG15 ubiquitin like modifier)
- RPL32 (ribosomal protein L32)
- EXT1 (exostosin glycosyltransferase 1)
- HNRNPH1 (heterogeneous nuclear ribonucleoprotein H1)
- RPS6 (ribosomal protein S6)
- FTH1 (ferritin heavy chain 1)
- TM4SF1 (transmembrane 4 L six family member 1)
- RPS13 (ribosomal protein S13)
- RPL37A (ribosomal protein L37a)
- CANX (calnexin)
- HMGB2 (high mobility group box 2)
- RPL9 (ribosomal protein L9)
- IFI27 (interferon alpha inducible protein 27)
- HSP90B1 (heat shock protein 90 beta family member 1)
- PABPC1 (poly(A) binding protein cytoplasmic 1)
- VIM (vimentin)
- RPS12 (ribosomal protein S12)
- FBXO32 (F-box protein 32)
- RPS27 (ribosomal protein S27)
- DSPP (dentin sialophosphoprotein)
- ITGA2 (integrin subunit alpha 2)
- EEF1D (eukaryotic translation elongation factor 1 delta)
- RPL19 (ribosomal protein L19)
- RPL31 (ribosomal protein L31)
- MYH9 (myosin heavy chain 9)
- RPL11 (ribosomal protein L11)
- ZSWIM6 (zinc finger SWIM-type containing 6)
- TPM4 (tropomyosin 4)
- LDHA (lactate dehydrogenase A)
- MYL6 (myosin light chain 6)
- RPS14 (ribosomal protein S14)
- KRT18 (keratin 18)
- RPL7 (ribosomal protein L7)
- HLA-A (major histocompatibility complex, class I, A)
- RPL36 (ribosomal protein L36)
- RAB11FIP1 (RAB11 family interacting protein 1)
- IFITM3 (interferon induced transmembrane protein 3)
- AHNAK (AHNAK nucleoprotein)
- EEF2 (eukaryotic translation elongation factor 2)
- RPL27A (ribosomal protein L27a)
- RPS16 (ribosomal protein S16)
- MT2A (metallothionein 2A)
- S100A9 (S100 calcium binding protein A9)
- ANXA2 (annexin A2)
- RPS17 (ribosomal protein S17)
- CSTB (cystatin B)
- CTSB (cathepsin B)
- IFI6 (interferon alpha inducible protein 6)
- LOC112694756 (uncharaterized LOC112694756)
- ARL6IP1 (ARL6 interacting reticulophagy regulator 1)
- RPL15 (ribosomal protein L15)
- SLC38A1 (solute carrier family 38 member 1)
- CALM1 (calmodulin 1)
- RPS24 (ribosomal protein S24)
- LPP (LIM domain containing preferred translocation partner in lipoma)
- LMNA (lamin A/C)
- MCL1 (MCL1 apoptosis regulator, BCL2 family member)
- RPL28 (ribosomal protein L28)
